Gene list: Utx Spleen Knockout GSE64969
Species: Mus musculus
Database: Enrichr library RNA-Seq Disease Gene and Drug Signatures from GEO
Study: GSE64969
Set type: genes differentially expressed between conditions of a GEO RNA-seq study
Resource: http://www.ncbi.nlm.nih.gov/geo/

Up-regulated or higher (497):
Abcb1a, Actg1, Adnp, Agpat3, Akap9, Ankrd11, Ankrd17, Apc, Apoe, Arhgap30, Arhgdib, Arid1a, Arid4b, Arl6ip1, Arpc1b, Ash1l, Atp5f1b, Atp5pd, Atp6v0a2, Atrx, AW822252, B2m, Baz1a, Baz1b, Baz2a,
Baz2b, Bbx, BC005537, Bcl11b, Bcl6, Bcor, Bdp1, Birc6, Bptf, Brwd1, Btg1, Btg2, Calm1, Calm3, Calr, Cap1, Capzb, Cbx4, Cbx6, Ccar1, Ccdc88a, Ccl4, Ccl5, Ccr2, Ccr5,
Cct7, Cd2, Cd247, Cd27, Cd38, Cd3e, Cd3g, Cd4, Cd5, Cd52, Cd53, Cd6, Cdc42, Cdk13, Cers4, Cfdp1, Chchd2, Chd1, Chd2, Chd4, Chd8, Chd9, Chst2, Chsy1, Cirsr,
Clic1, Cltc, Cnn2, Cntln, Cntrl, Coro1a, Cotl1, Cox4i1, Cox7a2l, Crebrf, Crim1, Csnk1a1, Ctla2a, Ctsa, Ctsd, Cwc15, Cxcr5, Cxxc5, Cycs, Cyld, Cyrib, Dad1, Ddi2, Ddx5, Ddx6,
Dgkd, Dnaja1, Dnaja2, Dnajb11, Dnajb6, Dnajc8, Dnm3, Dnttip2, Dst, Eef1a1, Eef1b2, Eef1g, Eef2, Eif1, Eif3a, Eif3h, Eif4a1, Eif4b, Eif4g1, Eif4g2, Eif4g3, Eif5, Entpd1, Eomes, Ep300,
Epha5, Eprs1, Erbin, Ets1, Fam120a, Fau, Fkbp5, Foxp1, Ftl1, Fubp1, Fxyd5, G3bp1, G3bp2, Galnt6, Gapdh, Gbp4, Gimap1, Gimap3, Gimap4, Gimap6, Gimap7, Gimap8, Glcci1, Gm10163, Uba52rt,
Gm13535, Gm17131, Gvin3, Rpl35rt, Gm28438, Gm29216, Gm42669, Gm4332, Gm45038, Rpl36-ps12, Gvin-ps6, Gm8797, Gnai2, Gnas, Golga3, Golga4, Golgb1, Gpsm3, Gzmk, H2-K1, H2-Q6, H2aj, Hivep3, Hmgn5, Hnrnpa2b1,
Hnrnpa3, Hnrnpu, Hp1bp3, Hsp90ab1, Hsp90b1, Hspa4, Hspa5, Hspa8, Id2, Ier5l, Ikzf1, Inpp1, Inpp4b, Irf1, Irf2, Isg15, Itga4, Itgb2, Itsn2, Jak1, Jun, Kat6a, Kdm5a, Kif5b, Kmt2e,
Kpnb1, Lag3, Laptm5, Larp1, Larp7, Lck, Lcp1, Lman2, Lpar6, Ly6e, Lztfl1, Maf, Man1a2, Mapk1ip1l, Mbnl1, Mdh1, Mef2a, Mfap1a, Mier1, Mlec, Mmp14, Morf4l1, Ms4a4b, mt-Atp6, mt-Atp8,
mt-Co1, mt-Co2, mt-Co3, mt-Cytb, mt-Nd1, mt-Nd2, mt-Nd4, mt-Nd5, mt-Nd6, Mtdh, Myh9, Myl12a, Myl12b, Myl6, Nab1, Naca, Ncor1, Ndufb4, Neb, Nedd4, Nfe2l1, Nipbl, Nkg7, Nr3c1, Nr4a2,
Nrip1, Nrn1, Nsd1, Nufip2, Numa1, Odc1, Parp1, Pcf11, Pcm1, Pcnp, Pdcd1, Pde3b, Pdia3, Pdzd8, Pfdn5, Phf3, Pik3r1, Plek, Pnn, Pnrc2, Polr2m, Pomp, Ppia, Ppig, Ppp1r12a,
Ppp1r16b, Ppp1r9b, Ppp3ca, Ppp4r3a, Prf1, Prkacb, Prkar1a, Prkch, Prmt5, Prpf4b, Prrc2c, Psip1, Psma2, Psmb8, Psme1, Psme2, Ptbp3, Ptpn18, Ptpn22, Ptpn7, Ptprc, Ptprcap, Purb, Ifi209, Rabep1,
Rac1, Rack1, Rad21, Ralbp1, Rasa1, Rbbp6, Rbm26, Rbm5, Rbms1, Rcn1, Rdx, Rest, Rgs1, Rgs3, Rif1, Ripor2, Rnaset2b, Rnf10, Rock1, RP23-74O12, Rpa2, Rpl10, Rpl10a, Rpl12, Rpl13,
Rpl13a, Rpl15, Rpl17, Rpl18, Rpl18a, Rpl19, Rpl21, Rpl23, Rpl23a, Rpl26, Rpl27, Rpl28, Rpl29, Rpl3, Rpl30, Rpl32, Rpl34, Rpl34-ps1, Rpl35a, Rpl36, Rpl36a, Rpl36al, Rpl37, Rpl38, Rpl39,
Rpl4, Rpl41, Rpl5, Rpl6, Rpl7, Rpl7a, Rpl8, Rpl9, Rplp1, Rps10, Rps11, Rps12-ps3, Rps12l1, Rps13, Rps13-ps1, Rps14, Rps15, Rps15a, Rps16, Rps17, Rps18, Rps19, Rps21, Rps23, Rps24,
Rps26, Rps27a, Rps28, Rps29, Rps3a1, Rps4x, Rps5, Rps6, Rps7, Rps8, Rps9, Rpsa, Rrbp1, Rsbn1l, Rsf1, Rsrp1, Runx3, Samsn1, Sarnp, Satb1, Sbno1, Scaf11, Sdcbp, Sec61a1, Selplg,
Serbp1, Serf2, Serinc3, Setbp1, Setd2, Setd5, Sfpq, Sgip1, Sh2d1a, Sh2d2a, Sh3glb1, Sla, Slc38a2, Slc39a6, Slmap, Smarca2, Smarca4, Smc3, Smc4, Smchd1, Snhg11, Snrpb, Snw1, Sod1, Son,
Sox4, Sp3, Spata13, Spen, Sri, Ssr1, Stat1, Stk11, Stk17b, Sub1, Susd2, Tap2, Tapbp, Tapbpl, Tbc1d10c, Tgoln1, Thg1l, Tle3, Tln1, Tm9sf3, Tmed5, Tmem123, Tmem87a, Tmf1, Tmsb4x,
Tnrc6b, Tob2, Tomm20, Top1, Top2b, Tpp2, Trac, Trim56, Trim8, Trip11, Trps1, Tspan13, Ttc3, Tubb5, Tut4, Tut7, Ubb, Ubc, Ube2r2, Ube3a, Ubl5, Ubtf, Ubxn11, Ucp2, Ugcg,
Usp34, Usp8, Utrn, Vcp, Vsir, Wac, Wapl, Wdr1, Xrn1, Ybx1, Ylpm1, Yme1l1, Ywhaq, Zbtb20, Zbtb38, Zbtb4, Zbtb7a, Zc3h11a, Zc3h15, Zmynd11, Zmynd8, Zfp292

Down-regulated or lower (498):
4930523C07Rik, 4930529C04Rik, Abcb9, Ablim1, Actb, Actr2, Add3, Adgre5, Aff3, Ago2, Ahnak, Aim2, Akap13, Akr1a1, Akt2, Amd-ps3, Anp32a, Anp32b, Ap2m1, Ap3b1, Ar, Arf6, Arhgap26, Arhgap4, Arhgap5,
Arid5a, Arpc2, Art3, Asap1, Atic, Atp1b3, AU019823, B3gnt5, B4galt1, Samtor, Bcl2, Bltp3b, Brd4, Bzw2, Cacna1d, Calb1, Camk4, Cand1, Cask, Cbx3, Ccnd2, Cd2ap, Cd40lg, Cd44, Cd47,
Cd59a, Cd84, Celf1, Celf2, Cemip2, Cenpc1, Cfl1, Chmp4b, Chpt1, Chst12, Chuk, Clip1, Cmah, Cmip, Cnbp, Cnih4, Cnot3, Comt, Cox7b, Crebbp, AIM1, Crybg3, Ctsb, Cux2, Cybb,
Cytip, Nopchap1, Ferry3, Ddx24, Ddx54, Decr1, Degs2, Dek, Dennd2d, Denr, Dgkg, Dmtf1, Dnah14, Dnah8, Dnajb14, Dnajc13, Dnajc3, Dnajc5, Dnase1l3, Dock10, Dock2, Dpp4, Dpysl2, Ebf1, Eea1,
Ehd3, Eif1ax, Eif3f, Eif4enif1, Elf1, Eloa, Emb, Emg1, Emsy, Eps15, Ercc6l2, Erlec1, Esyt2, Etf1, Exoc5, Ezh2, Ezr, F2rl1, Faah, Fam117b, Fam168a, Fam177a, Fhl3, Filip1l, Foxo1,
Frmd8, Fyb1, Tbrg1, Gal3st3, Gfm2, Ggnbp2, Gm11346, Gm12250, Gm13423, Gm14296, Gm14681, Gm15304, Gm15501, Gm15772, Gm19087, GM20388, Gm20605, Gm28439, Gm29013, Gvin2, Gm5403, Gm6563, Gm6863, Gm7337, Gm8369,
Gvin4, Tmsb10b, GM9864, Gmfg, Gng2, Gpbp1l1, Gpm6b, Gpr37, Gprin3, Grn, Gtf2h5, H2-D1, H2-T22, H2-T23, H3f3a, H3f3b, Herc2, Hipk2, H2ac23, Hmgb1, Hnrnpd, Hnrnpk, Hnrnpr, Hsp90aa1, Icos,
Ier5, Ifi203, Ifi204, Ifit1, Ift20, Ighm, Iigp1, Ikzf2, Il16, Il17ra, Il18r1, Il6ra, Il7r, Ilf2, Inpp5f, Ipcef1, Iqcb1, Iqgap1, Irag2, Irak1, Irf2bp2, Irf2bpl, Irf7, Itga6, Itgb1,
Itih5, Itpr1, Itpripl2, Jkamp, Kcnn4, Kdm6a, Khdrbs1, Kif1b, Klf13, Klf2, Klhdc2, Klhl31, Kpna4, Lars2, Lbh, Lcp2, Ldlrap1, Lef1, Lgals1, Lrrc8d, Lrrfip1, Lsp1, Luc7l3, Lyst, Macf1,
Maml2, Map3k1, Map3k5, Map4k4, Marf1, Matk, Matr3, Mcur1, Med13, Med23, Med8, Metap2, Mettl23, Micos10, Mkrn2, Mllt3, Ifi211, Mndal, Mphosph8, Mrpl24, Mrps26, Ms4a4c, Msi2, Msl2, Msn,
mt-Nd3, mt-Nd4l, Mycbp2, Nampt, Nap1l1, Nav2, Ndrg1, Ndufa2, Nek7, Nf2, Nfatc1, Nfkbia, Ngly1, Nif3l1, Nktr, Nmnat1, Nol12, Nol7, Nop56, Nop58, Notch1, Npc2, Npffr1, Npm1, Nrp1,
Nsa2, Nsd3, Nucks1, Nxpe3, Oas1a, Ogt, Orai1, Oxsr1, Pabpc1, Pafah1b1, Paip1, Pak2, Parp3, Parp9, Pbdc1, Pbrm1, Pcbp2, Pdap1, Pdcd4, Pde6a, Peak1, Pecam1, Pfdn1, Pfkp, Pgrmc2,
Phc3, Phf20l1, Phkg1, Phykpl, Pim1, Pip4k2a, Plau, Pld1, Plec, Plekho1, Pmel, Pmepa1, Pnisr, Pou2f2, Ppp2ca, Ppp2r5a, Ppt1, Prdm16, Prex2, Prickle3, Prpf38b, Prpf40a, Psen2, Psma4, Psmb4,
Psmd7, Ptma, Ptp4a2, Ptpn1, Ptpn11, Ptpra, Pycard, Ifi213, Qrfp, Rabgap1, Rabgap1l, Rac2, Rad9b, Rap2c, Rapgef6, Rasa2, Rasa3, Rbm25, Rbm39, Rbm8a, Rbpj, Reep3, Rfc1, Rflnb, Rnf149,
Rnf213, Rnf225, Rora, RP23-296K6, Rp9, Rpa1, Rpgrip1, Rpl14, Rpl27a, Rpl37a, Rplp0, Rplp2, Rps20, Rps25, Rps27, Rps3, Rsad2, Rtf2, S100a4, S100a6, S1pr1, Samhd1, Sec61g, Senp6, Sesn3,
Setx, Sf3a1, Sf3b2, Sfr1, Sfxn1, Sgms1, Sgpp2, Sidt1, Skap1, Ski, Slamf6, Slc15a3, Slc26a2, Slc2a3, Slc39a2, Slc4a7, Slfn1, Slfn2, Slfn5, Slfn8, Slirp, Sltm, Smap1, Smarca5, Smg1,
Smim14, Snrpd3, Snrpf, Snx20, Sorl1, Sostdc1, Sp1, Spn, Spry2, Sptbn1, Srd5a3, Srgn, Srpk1, Srsf1, Srsf11, Ssbp3, Ssh1, Ssh2, Stard5, Stat2, Sting1, Stk10, Stk38, Stk4, Surf2,
Susd3, Syne3, Syt11, Tab2, Taok3, Tbc1d4, Tcf7, Tcof1, Tent5a, Tent5c, Tgtp1, Tgtp2, Thy1, Tiam1, Timp2, Tlcd1, Tle5, Tlk1, Tma7, Tmem234, Tnfsf8, Tnrc6a, Tnrc6c, Tomm7, Top2a,
Tor1aip1, Tor3a, Tox2, Tox4, Tpm3, Tpm3-rs7, Tpt1, Treml2, Trib2, Trim2, Trim30a, Trp53inp1, Tshz2, Tsn, Tspan32, Ttc39b, Tyms, Ubac2, Ubash3b, Ube2d2a, Ube2k, Ube2l6, Ubn1, Ubr5, Ubxn4,
Usf2, Usp16, Usp3, Usp7, Vcf1, Vim, Vps13a, Wasf2, Wdr12, Wdr26, Wdr89, Wnk1, Xaf1, Xrn2, Yod1, Ythdc1, Ywhaz, Zc3h6, Zdhhc20, Zfp444, Zmym6, Znrf1, Znrf2
